# BRD-A66559694_NALTREXONE HYDROCHLORIDE_PC3_24.0_h_10.0_um

Organism: Homo sapiens
Source: Harmonizome dataset LINCS L1000 CMAP Signatures of Differentially Expressed Genes for Small Molecules
Set type: small molecule perturbation
Association: gene-small molecule associations by differential expression of gene following small molecule perturbation
Measurement: gene expression by L1000 assay

Increased expression (36):
FBLN1, IGF2BP3, CD40, TMEM176B, GSTA1, TMSB15A, SPRY1, SMPDL3A, DNAJA3, EPAS1, RARRES2, ANXA4, SPARCL1, CLEC3B, NEDD9, EFEMP1, CFD, ERLIN2, ADIRF, CAMK2N1, ADH1B, CLIC5, HBD, NPTX2, PEG10,
CTNND1, IL1R1, TFAP2A, MXI1, CXCL13, CES2, C3, FGFR2, SLC2A5, AMOTL2, CAST

Decreased expression (20):
MACF1, PCDH9, HS3ST1, IL1RN, THAP11, ADAMTS1, RDH11, TSPYL5, ACTN1, SERPINE2, ANXA7, IL1B, ITM2A, SPRR2B, LEF1, KRT14, CA12, 1060P11.3, MMP1, IL6ST
